Fenofibrate-100 mg/kg in Corn Oil-Rat-Liver-0.25d
Rattus norvegicus, Enrichr library DrugMatrix

Set type: genes differentially expressed in rat or human cells and tissues after a compound
Resource: https://ntp.niehs.nih.gov/drugmatrix/

Up-regulated or higher (307):
Pgrmc2, Txnip, Hacd2, Rdh7, Srd5a1, C2, Lypla2, Slco1a1, Usp18, Cdk11bl1, G0s2, Cib2, Rtn4rl1, Dab2ip, Acadl, Dohh, Smpdl3a, Clec4f, Oxa1l, Wbp2, Ptpa, Etfb, Ehhadh, Rps10, Pgam1,
Klf15, Kdelr1, Fcna, Rreb1, Acat1, Fads1, Cyp3a23-3a1, Rbbp7, Ifngr1, Ca3, Hp, Serpina11, Cox5a, Mfsd2a, Tfam, Glul, Pxmp4, Rps17, Nptxr, Kank1, C1qa, Nedd4l, Dhrs3, Enc1, Fabp1,
Acaa2, C9, LOC120102456, Pip5k1c, Cd63, Gadd45a, Kynu, Ftcd, Anapc2, Mterf4, Cisd3, Akr1d1, Adh1c, Tgm2, Tmem150a, Dram2, Peli1, RGD1564906, Nbn, Sult1e1, Sumo3, Churc1, Mlycd, Stmp1, Ppp1cb,
Ung, Cpt1a, Pigu, Slc25a20, Mrps5, Tubb4b, Slc25a33, Cebpa, Anpep, Msmo1, Fabp7, Mvd, Lrp1, Clic2, Cpt1b, Fdft1, Ldhal1, Itih3, Urah, Stard10, Hectd1, Zfp36l2, UGT1A6, Ldha, Wfdc2,
Pabir1, Rpl32, Ibsp, Cavin3, Vdac2, Son, Macrod1, Acsl3, Prodh2, Furin, Lhpp, Pex19, Vps51, Phlda3, Grhpr, Rnf10, Acads, Abcc2, Cox7b, Fcgrt, Cmbl, Plbd1, CES5, Hadh, Pnpla2,
Herpud1, Masp2, Vnn1, Gstm1, Gsta3, Kctd6, Psmb9, Serping1, Tprg1l, Ei24, Mgst1, Baat, Timm13, Smpd1, Slc22a18, Rps3a, Atp1b1, Fads2, Crat, Rrp7a, Gck, Lactb2, Plekhb1, Grn, Irf7, Trim28,
Alas1, Ninj1, Cyp2e1, Atp6v0e2, Gpm6a, Raly, Slc22a5, SULT1C1, Ndufa3, Kmt2b, Slc25a30, Uox, Insig2, Cd74, Rcbtb2, Ppcs, Oplah, Psme1, Plbd2, Pdk4, Col6a1, Ces1c, Slc34a2, Rad23b, Mapk14,
Acly, Acsl1, Hsd17b2, Thap3, Adtrp, Psmc2, Aldh3a2, Slpi, Ndufs7, Sorbs1, Gk, Fahd2a, Ndufb7, Ripk4, Tat, Rpl6, Sar1b, Me1, Hmgcs1, Arl1, Fermt2, Serpina3c, Shmt2, Btf3, Nudt7,
Myh9, Abcd3, Pnrc1, Slc16a1, Nap1l4, Aif1, Araf, Smad5, Apoc1, Tle5, Hacl1, Zfp36l1, Mpnd, Adipor2, Hadhb, Rida, Msrb2, Acadm, Adprs, Acsl4, Gckr, Mcrip2, Slc25a25, Katnbl1, Litaf,
Oas1k, Decr1, Reep6, Serpina10, Gsta2, Eci3, Psmd4, LOC120101643, Rfc1, Nedd4, Rpl29, Pts, Marchf6, Cpt2, Inmt, Itm2c, Cpb2, Tpst2, Sc5d, Tmem14c, Ghdc, Kdelr2, Ebp, Clpx, Fasn,
Crot, Bzw1, Tln2, Tmem135, Txn1, Nsdhl, Pacc1, Cstb, Rnps1, Cd14, Chd3, RGD1565157, Ifrd1, Chkb, Acox1, Rai14, Ephx1, Hipk2, Zfp354a, Acaa1b, Pex11a, Apol9a, Retsat, Gjb1, Dpys,
Eef2, Fetub, Hdip1, Col18a1, Sephs2, Optn, Hexa, Slc27a2, Cuta, Adra2b, Pttg1ip, Nr1h4, Aig1, Sigmar1, Slc22a7, Cxhxorf38, Plg, Idi1, Pex5, C1qb, Sod1, Tp53i13, Abhd6, Bach1, G6pc1,
Papolb, Cyp1a2, Kcna2, Tm4sf4, Tob2, Pigr

Down-regulated or lower (293):
A2m, Aadac, Aadat, Abcb11, Abcb6, Acad8, Acox2, Adh4, Adora3, Agxt2, Ahcy, Aifm1, Ak3, Akr1a1, Akr7a3, Alb, Alcam, Amacr, Ammecr1l, Ang, Ankrd46, Aox1, Apoa1, Apoa2, Apoa5,
Arf4, As3mt, Atp5f1a, Atp5f1c, Atp5mc1, Atp5mc2, Atp5mc3, Atp5pb, Avpr1a, Bckdhb, Bkgd, Bpnt1, Bri3, Bsg, C13h1orf115, C18h18orf32, C3, C4bpa, C4bpb, Cand1, Canx, Cd1d1, Cd302, Cdh1, Cdo1,
Cfi, Chmp5, Cideb, Cisd1, Cldn3, Clp1, Clu, Comt, Cops9, Cox18, Cp, Creg1, Cth, Cxcl12, Cxxc5, Cyb5a, Cycs, Cyp2a2, Cyp2c11, Cyp2c22, Cyp2c6, Cyp2f4, Cyp3a18, Cyp4f6, Cyp7a1,
Dclre1a, Dcxr, Ddc, Depp1, Dgat1, Dhtkd1, Dlat, Dmgdh, Dnpep, Dpyd, Dus1l, Ebpl, Echs1, Eef1b2, Eif5, Enpp3, Esd, Ethe1, F10, Fam162a, Fbxo9, Fgb, Fkbp11, Fmo1, Fmo3,
Fn3k, Fth1, Gamt, Gars1, Gc, Gclm, Gda, Gdi2, Gemin6, Gfm1, Glyatl2, Gmppa, Gne, Gnmt, Gnpnat1, Gstt3, Gucy1b2, Haao, Hao2, Hhex, HIST1H4B, Hmga2, Hprt1, Hrg, Hsd17b12,
HSD3B, Hspa5, Htra1, Ier2, Itih4, Ivd, Ivns1abp, Khk, Pnp, Klkb1, Kmo, Lamp1, Lgals8, Lias, Lman1, LOC679725, Lurap1l, Mag, Manf, Map2k5, Mat1a, Mcee, Mgmt, Mif, Mpc1,
Mpst, Mrpl16, Mrpl30, Mrps23, Mrps24, Mst1, Mtarc1, Mtarc2, Mtch2, Ndfip1, Ndufa5, Ndufb11, Ndufb5, Nedd8, Nherf1, Nipsnap3a, Nit2, Nlgn2, Nme2, Npm1, Nr1h3, Nrep, Nt5e, Osbpl9, Osgin1,
Ostf1, Otc, P4hb, Pah, Park7, Pbld1, Pcca, Pccb, Pck1, Pdia3, Pdia4, Pdia5, Pecr, Pemt, Pfkfb1, Pgk1, Pgrmc1, Phb2, Pitpnb, Pklr, Plpp3, Pmpca, Pold4, Polg2, Polr2f,
Pon2, Popdc2, Ppa1, Ppif, Ppp2r5e, Prdx4, Prelid1, Proc, Psmb7, Ptgr1, Puf60, Rab11a, Rab5if, Rarres2, Rbp1, Rcl1, Rexo2, RGD1565889, Rnase4, Rnf103, Rpl10, Rpl10a, Rpl21, Rpl39, Rps15,
Rps19, Rpsa, Rrp1, Sars1, Scp2, Sdc2, Sdcbp, Sdhb, Sds, Sec11a, Sec11c, Sec22b, Selenof, Selenop, Serp1, Serpina3m, Serpina3n, Serpind1, Sert1, Shfl, Slc10a1, Slc2a2, Slc37a4, Slc38a2, Slc38a3,
Slco2b1, Smim14, Snw1, Sparc, Spcs3, Ssr2, Stac3, Stag1, Stap2, Stard7, Stat3, Stbd1, Sult1a1, Swi5, Tacr1, Taldo1, Tcp1, Timm23, Tmed2, Tmed9, Tmem176a, Tmem205, Tmem208, Tmem256, Tmem50a,
Tram1, Trap1, Tsc22d1, Tsku, Tspan12, Tst, Ube2b, Ube2v2, Ugdh, Ugp2, Ugt2b15, Upb1, Uqcrc2, Vkorc1, Vmp1, Vps29, Yipf5, Zc3h7b
